# CPC008 MCF7 24H-wortmannin-10.0

Organism: Homo sapiens
Source: Enrichr library LINCS L1000 Chem Pert
Set type: genes differentially expressed after treatment with a drug or compound
Resource: https://clue.io/

Up-regulated or higher (117):
- GYG2 (glycogenin 2)
- HTR5A (5-hydroxytryptamine receptor 5A)
- NPEPL1 (aminopeptidase like 1)
- HUS1 (HUS1 checkpoint clamp component)
- CD58 (CD58 molecule)
- KDM5B (lysine demethylase 5B)
- PPIA (peptidylprolyl isomerase A)
- NASP (nuclear autoantigenic sperm protein)
- NPHP4 (nephrocystin 4)
- ICAM2 (intercellular adhesion molecule 2)
- IL22RA1 (interleukin 22 receptor subunit alpha 1)
- ZNF813 (zinc finger protein 813)
- HTR3A (5-hydroxytryptamine receptor 3A)
- HNRNPM (heterogeneous nuclear ribonucleoprotein M)
- UBR7 (ubiquitin protein ligase E3 component n-recognin 7)
- BEX4 (brain expressed X-linked 4)
- CXCR5 (C-X-C motif chemokine receptor 5)
- OAT (ornithine aminotransferase)
- PLCE1 (phospholipase C epsilon 1)
- ZNF132 (zinc finger protein 132)
- LRP3 (LDL receptor related protein 3)
- TERF1 (telomeric repeat binding factor 1)
- CEP76 (centrosomal protein 76)
- ALDH1L1 (aldehyde dehydrogenase 1 family member L1)
- DCAF11 (DDB1 and CUL4 associated factor 11)
- HNRNPA3 (heterogeneous nuclear ribonucleoprotein A3)
- PIP (prolactin induced protein)
- IDUA (alpha-L-iduronidase)
- GSAP (gamma-secretase activating protein)
- PPFIBP2 (PPFIB scaffold protein 2)
- EYA2 (EYA transcriptional coactivator and phosphatase 2)
- NFX1 (nuclear transcription factor, X-box binding 1)
- AIRIM (AFG2 interacting ribosome maturation factor)
- PTPRF (protein tyrosine phosphatase receptor type F)
- RPA1 (replication protein A1)
- EHD2 (EH domain containing 2)
- MRPL15 (mitochondrial ribosomal protein L15)
- ASB6 (ankyrin repeat and SOCS box containing 6)
- TM9SF1 (transmembrane 9 superfamily member 1)
- EBP (EBP cholestenol delta-isomerase)
- CNMD (chondromodulin)
- BCLAF1 (BCL2 associated transcription factor 1)
- CTBP2 (C-terminal binding protein 2)
- DKFZP434A062 (uncharacterized LOC26102)
- ZNF148 (zinc finger protein 148)
- PRPF4 (pre-mRNA splicing tri-snRNP complex factor PRPF4)
- RREB1 (ras responsive element binding protein 1)
- DTX2 (deltex E3 ubiquitin ligase 2)
- RASGRP2 (RAS guanyl releasing protein 2)
- CHM (CHM Rab escort protein)
- PTPN1 (protein tyrosine phosphatase non-receptor type 1)
- APOOL (apolipoprotein O like)
- REEP4 (receptor accessory protein 4)
- IER3IP1 (immediate early response 3 interacting protein 1)
- PARM1 (prostate androgen-regulated mucin-like protein 1)
- IFT81 (intraflagellar transport 81)
- CDK13 (cyclin dependent kinase 13)
- LRFN4 (leucine rich repeat and fibronectin type III domain containing 4)
- NOX4 (NADPH oxidase 4)
- TCP10L3 (t-complex 10 like 3 (pseudogene))
- CA3 (carbonic anhydrase 3)
- CES2 (carboxylesterase 2)
- KCND3 (potassium voltage-gated channel subfamily D member 3)
- CLEC16A (C-type lectin domain containing 16A)
- CCNF (cyclin F)
- DHX38 (DEAH-box helicase 38)
- CALU (calumenin)
- MLEC (malectin)
- GGT1 (gamma-glutamyltransferase 1)
- PTPN22 (protein tyrosine phosphatase non-receptor type 22)
- KCNJ12 (potassium inwardly rectifying channel subfamily J member 12)
- GOLGA2 (golgin A2)
- ACOX1 (acyl-CoA oxidase 1)
- ASF1B (anti-silencing function 1B histone chaperone)
- IL21R (interleukin 21 receptor)
- MUSK (muscle associated receptor tyrosine kinase)
- SYNRG (synergin gamma)
- PTPRO (protein tyrosine phosphatase receptor type O)
- INF2 (inverted formin 2)
- FGFR2 (fibroblast growth factor receptor 2)
- QKI (QKI, KH domain containing RNA binding)
- DPT (dermatopontin)
- DICER1 (dicer 1, ribonuclease III)
- EPS15 (epidermal growth factor receptor pathway substrate 15)
- HAVCR1 (hepatitis A virus cellular receptor 1)
- ACO2 (aconitase 2)
- WSB1 (WD repeat and SOCS box containing 1)
- LILRB3 (leukocyte immunoglobulin like receptor B3)
- PKLR (pyruvate kinase L/R)
- ATXN2L (ataxin 2 like)
- NUDT21 (nudix hydrolase 21)
- ARHGAP19 (Rho GTPase activating protein 19)
- ITGB2 (integrin subunit beta 2)
- ITGA2B (integrin subunit alpha 2b)
- APOE (apolipoprotein E)
- DTNA (dystrobrevin alpha)
- CPD (carboxypeptidase D)
- ADAMTS7 (ADAM metallopeptidase with thrombospondin type 1 motif 7)
- GTPBP8 (GTP binding protein 8)
- IL17RC (interleukin 17 receptor C)
- LDHC (lactate dehydrogenase C)
- CCL17 (C-C motif chemokine ligand 17)
- HSPA1L (heat shock protein family A (Hsp70) member 1 like)
- H2BC8 (H2B clustered histone 8)
- LMO4 (LIM domain only 4)
- DDX4 (DEAD-box helicase 4)
- KCNJ16 (potassium inwardly rectifying channel subfamily J member 16)
- CAV2 (caveolin 2)
- AKAP13 (A-kinase anchoring protein 13)
- TANC2 (tetratricopeptide repeat, ankyrin repeat and coiled-coil containing 2)
- PPFIBP1 (PPFIB scaffold protein 1)
- TALDO1 (transaldolase 1)
- ARID5B (AT-rich interaction domain 5B)
- ANAPC5 (anaphase promoting complex subunit 5)
- IL13RA1 (interleukin 13 receptor subunit alpha 1)
- COIL (coilin)
- B9D2 (B9 domain containing 2)

Down-regulated or lower (75):
ABHD2, ABHD4, ACOT13, ADCY1, AMT, AMZ2, ANXA5, AP3S2, APOC4, ARHGAP25, ARL3, ASAP3, ASB1, ASGR2, ATP7A, BABAM2, BAD, BLVRA, BRCA2, BTC, C2CD2, CACNB1, CCDC33, CCDC40, CCL18,
CD7, CD86, CDC42, CDKL5, CENPM, CEP135, CHI3L1, CLDN18, DAXX, DCP1A, DEGS1, DENR, DOK4, DYNC2LI1, EFNA4, EHMT1, EPHB1, ESRRA, EVA1B, FAM215A, FBXO38, FCAR, FKBP15, FOXK2, FRAT1,
FRAT2, FZR1, GATA3, GFI1B, GMIP, GPR25, HADHA, HROB, IFNA2, MYL9, NIBAN1, NOP14-AS1, OXCT1, PGRMC1, PSME2, REX1BD, RPN1, SEC61A2, SNCA, SNTB2, STAT5B, TFDP1, TIMELESS, TIMM17B, ZC2HC1C
